BRD-K32380923
Homo sapiens, Harmonizome dataset LINCS L1000 CMAP Chemical Perturbation Consensus Signatures

Set type: small molecule perturbation
Association: gene-small molecule associations by differential expression of gene following small molecule perturbation
Measurement: gene expression by L1000 assay

Increased expression (22):
ELANE, FRS2, FAM20B, ECH1, CALM3, PRTN3, CACNA1B, CHIT1, FOXB1, PDE6A, AANAT, CBX6, FAM149A, CTSG, PDZK1, TP73, NTSR2, AZU1, BMP15, SCMH1, TRPC2, CBARP

Decreased expression (11):
DRAP1, SLC26A4, DR1, TSHZ2, TBX3, CXADR, ATF7, RNF43, SLC12A2, TMEM97, ROBO1
